Organism: Homo sapiens
Source: Harmonizome dataset LINCS L1000 CMAP Chemical Perturbation Consensus Signatures
Set type: small molecule perturbation
Association: gene-small molecule associations by differential expression of gene following small molecule perturbation
Measurement: gene expression by L1000 assay

Increased expression (226):
SCNN1B, CP, HNF1B, ARHGEF5, RUNX3, PSCA, ATP7A, TMEM50A, CDC14B, TWIST1, SGCE, IL1R1, SLPI, AQP5, USP20, EGFR, FCER2, FRAS1, HEATR6, PHKG1, TNFSF14, FBLN5, PDCD2, SMARCA5, TMEM165,
RBBP8, VAMP7, LYPLA1, LOX, PCMT1, DZANK1, NKX6-1, EEF1AKMT2, ADCY7, RHOBTB3, SLC6A4, PLXNB1, TEX13B, IL36A, NFIC, PDE9A, MMD, SLC35D2, SCNN1A, MXRA7, AQP6, PGRMC1, MAP3K19, SPEF1, PRPF40A,
TRIM5, ZNF14, VGLL1, DNAH3, DPY19L4, FZD6, MRE11, TFCP2L1, FZD1, SUMO3, FNDC8, ACSF2, ERICH1, OSBPL3, MUC1, FKBP1B, OBSCN, OSMR, PRKD3, CCDC6, ADAMTSL4, TPSD1, PRPS2, HP, ITGB2,
WFDC2, ALDH1A3, HIGD1A, TMEM267, PPP2R3A, PDE6G, SYNDIG1, MOXD1, ABCC4, PMS1, AKR1C2, NEDD4L, ADGRB1, TMSB4Y, ALPP, CRYZ, KCNH4, MTMR1, TRPV4, TANC2, CDKL2, UGCG, C3, ZBTB24, RB1,
ERG28, SLC19A4P, DNASE1L2, ANOS1, AHR, DHX58, TMEM106B, PAX2, SCN5A, CD1A, PTGES, CYP1B1, TSNAXIP1, HOXB1, DLX6, MECOM, FGF6, MUC16, SLC22A5, AREL1, LAMA2, SLC5A5, PPAT, CH25H, SF3B4,
OCA2, MARCHF6, RFK, ASAP3, CDS1, WWC1, GOLGA2P5, WDR91, ARFIP1, BICC1, OXT, POU3F4, AASDHPPT, OR2H1, F13A1, MTDH, PHF7, DHRS2, HSDL2, NBR2, C22orf31, PAICS, TMSB10, POLL, SH2D4A,
TSSK1B, PROS1, FRMD1, COLQ, KCNIP2, KRT17, UPK1B, CORO2A, NAAA, EMID1, CHRM4, TWSG1, DLX4, PDIA5, FBLN2, SUPT20H, EBI3, WNT7A, DSE, DEFB1, PRRX2, PFKFB4, FCGR2B, SCARA3, VSIG4,
FANCE, TTC9, SLC13A4, CPNE3, RBPJL, MKRN3, RPS2, ASF1A, TCHH, NUP43, CCL22, CACNG5, PDIA2, CATSPERZ, GABRE, IRS1, MEGF6, TLK1, EFEMP1, ARSD, GOLM1, CCT6A, WWTR1, ZNF23, PAX1,
CAV2, ZNF606, BAMBI, PMS2P5, NCR2, MRTFB, ENOPH1, ANKRA2, C1QL1, MTMR2, VBP1, SIX1, PSG5, GPR75, MBD1, BMPR1A, NFIX, SERPINB13, RARRES1, CCR8, IER5, SLC4A7, GPR37L1, ZMYND10, PRSS22,
PTPRU

Decreased expression (282):
GNRHR, MGAT4C, TLR8, ADRM1, CCRL2, LASP1, ZNF232, MARCKSL1, AJAP1, XRCC6, ANKRD34C, LGALS2, TMEM186, HEXA, GGA1, EIF3D, PADI4, PFN1, NR1I2, TAS2R16, MYL6, FCN1, KCNV1, EIF4EBP1, RNF41,
CADPS, KCNN2, KIAA0408, ZNF668, DYSF, PWAR5, KRTAP4-7, MS4A2, MCF2L2, UPF2, MAST2, ATP5F1B, MROH9, RAB26, ZNF345, KCNB1, RNF130, ADAM7, EIF2B1, ZNF695, TCEAL2, APOBEC1, OTOR, CNOT9, DHFRP3,
JUP, IGSF6, MYRIP, CENPM, MTMR8, DGKE, RAVER2, FPR2, CTAGE1, TMEM144, HDHD5, PIAS4, TMEM151B, MRPL4, GZMK, SCN4A, PEG3, PLA2G7, RAG2, STXBP5L, GPR22, POU1F1, HNRNPA3P1, PCDHA2, SLC25A38,
SMTN, FKBP15, TMEM184B, ABCF1, SCGN, TMEM39B, CAMK2B, ATP1B4, PCBP2, IFNA16, ZNF780B, USP3, ITGB1BP2, SLCO4A1, PIMREG, SCAMP5, NIN, XKR8, LZTR1, TRIM27, THPO, BAIAP2L2, RIPOR2, CAMTA1, GTPBP10,
CDH12, SYN3, GPX5, ZNF34, EPHA5, EIF3L, S100A12, CCL7, TBCB, MED15, ZNF235, MMP9, ZNF204P, HAUS5, RPA4, KIAA1549L, SPINT2, CNKSR2, NDUFB4, GPATCH3, ESM1, AP2S1, RERGL, SERF2, TBC1D30,
BST1, BTBD8, GCM2, PLAUR, MYH9, TAS2R7, SLC35A5, LONRF3, CYP7A1, ZNF674, FKRP, MYH8, PLCL1, NEDD8, GNS, SRSF6, MAGIX, CD63, TRPM3, NELL2, RIT2, OR2J2, PDLIM4, KCNJ6, BAG6,
CHD1L, CLCA3P, NRSN2, IL1RAPL1, ATP6V0A1, SH2B1, LPA, JUNB, OLFM4, AOAH, GLS2, TRPC5, CEP97, FCER1G, PDE1C, MTRF1L, FXR2, CRTAM, CAPNS1, ZNF804A, GPATCH1, SCO2, GDI2, OTUB1, MTMR14,
POLDIP3, SCAPER, NUCLEOLIN, SCGB1D1, HAUS6, ZNF157, TRHDE, LAG3, MTCH1, SLC8A1, LIN37, MAGEA8, HGS, VAMP1, GNB1, SRF, CDC34, NMBR, DNAJC28, RIC3, MCTP1, GRM7, MOBP, LIN28A, CD96,
TMEM147, RAG1, ECHDC2, ADH6, PPIP5K1, CD200, SNRPF, OR2W1, TLL1, HNRNPA1, ZNF549, HHLA2, TAB1, CTSA, SAP30BP, CDH9, PID1, TSPAN2, BSN, PUM1, GNAT3, RNF122, BSDC1, PCYT1B, SNRPA,
MIA2, RHOB, NECAP1, ZNF80, LILRA2, TIAM2, P2RY13, ANKRD55, ADCY10, MAPK14, XCR1, EIF1, FBXO28, HNRNPM, ZNF214, HMG20B, CCDC121, ARHGAP25, LOC100130331, AUNIP, DIDO1, RGS7, PSMB6, PLEKHO2, ATP5PD,
PDE6C, PHF1, SIRPB1, ABCC9, HAO2, THAP9, LPAR4, NR1H3, MYOG, ANKRD36BP2, DFFB, COX6A1, TMEM258, MAN1A2, POLR3B, CSF2RB, CYRIA, MORF4L2, CCL20, NR5A2, RAPGEF4, SNRNP40, SCLY, GIPC2, CDY1,
IFNA14, CDC25A, DLGAP2, PI4KA, ARHGAP17, ADSL, DPM3

Gene set: BRD-K60661821
